Gene list: BRD-K72146456
Species: Homo sapiens
Database: Harmonizome dataset LINCS L1000 CMAP Chemical Perturbation Consensus Signatures
Set type: small molecule perturbation
Association: gene-small molecule associations by differential expression of gene following small molecule perturbation
Measurement: gene expression by L1000 assay

Increased expression (265):
CCL23, LHCGR, HPCAL1, GRID2, CD320, TJAP1, ECHDC2, ZNF391, RNASET2, XRCC6, FCGRT, BMP8B, NMU, TMSB10, EML3, CLN6, IFNW1, NPBWR2, DOC2A, TSPAN4, SYNGR4, RPIA, PRKACA, SLC47A1, GSC2,
PVT1, TMEM158, SLC25A10, GPR25, MAPKAPK2, S100A6, RBM38, ADIPOR1, AVP, ASCC2, ATP8A2, FZD9, ADGRA3, GGA1, MAP2K3, TRAF2, TBC1D30, ABHD17A, TRAPPC9, ZNF787, NCAPH2, NELL2, DPY19L1P1, CSNK1E, EPB42,
FOXN1, HK1, TMEM184B, TGFA, EEF1A1, GUCY2D, MAST1, LIF, S1PR5, SLC12A9, SCAMP2, SLC52A2, KCNJ10, VENTXP1, DENND2A, ADPGK, COLGALT1, E2F1, B3GALT1, KCNK7, ZMIZ2, RNF126, ATAD3A, CADM3-AS1, ASB6,
P3H2, DNAJC4, RANGAP1, ALAS2, CRYBB1, OPLAH, SNAPC2, SUN2, PRDM8, TECR, FOXJ3, SDF4, GPATCH3, TSPAN14, LRP1B, KCNJ4, OR1A2, GAL3ST1, LTK, ARVCF, TIMM22, TRAPPC14, TRIM46, U2AF2, MAPK11,
PCYT2, EFHD2, CHMP1A, RPS9, KLRF1, ALX3, SNRPD3, AHSP, CCDC9, G6PC3, CST3, KRI1, PCYT1B, LIN28A, PRKCSH, PRF1, SMOX, GUSB, TMEM59L, H1-10, DPM2, LIPF, GRK1, PPY2P, FABP7,
MAN1B1, NAPA, KIR3DL1, DUS1L, PRSS50, ESM1, ERVMER34-1, JPH2, SHH, AP2M1, CYRIA, PGAP2, PAX4, TPD52L2, SLC25A31, PHF1, SLC1A5, SLC49A3, PNPLA2, RTL8A, ENDOG, PTPN18, PPIEL, FKBP8, PPDPF,
SLC2A4, SH3GLB2, FST, HGS, AMPD1, PIMREG, ZNF674, KPNA6, GSTT1, PLD3, TRMU, OAZ2, JHY, DCAF11, SERF2, ARSA, CCDC71, RNF123, ZNF204P, ATP13A1, SCRT1, GALNS, BAIAP3, ANGPTL4, DPF1,
SRF, FOXD3, NAP1L4, BSCL2, MARCKSL1, OPRD1, PKP1, BSG, PRKAR1B, QSOX1, CDH4, GPD1, TMEM151B, DHX34, LCN1, CBLIF, CACNG2, OMP, ART3, ADTRP, MOS, EPHX2, RFPL1, TSPO2, S100A12,
SIRT2, SIGLEC7, MCHR1, B3GALT5, DISC1, ZNF358, ATP6V0C, GRIN2B, SLC14A1, PPT1, CHMP4A, POLE, MBD3, SLC25A37, BUD23, SPOUT1, TSBP1, IGFALS, MUC6, FCMR, LILRA2, SH3BGRL3, TWF2, FCN1, ABCB9,
MAGEC3, CTBP2, H2BC21, PTPRH, SLC25A1, KCNV1, FOXO3, DOK3, LMF2, TEX261, DPPA4, CXXC1, FAM53B, ALOX12B, CHAF1A, KCNJ6, ATXN3L, ZGPAT, CUL9, FGR, CLC, ATP9B, HEXA, NELFB, SEZ6L,
VARS1, KLF2, GSPT1, SMPD2, PPP1R17, CHIA, TIMM44, MYBL1, WBP2, SCARB1, GPS1, ATP4A, SOX5, BOP1, STOML1

Decreased expression (229):
RPS10, SEM1, ARL6IP5, LIMA1, ALDH18A1, PSG7, LRRC32, DUSP10, GLMN, EXTL2, FNBP1, HOXB3, ARL3, HAND1, ANKRD17, IFT22, LUM, STARD13, RAB9A, SOS1, DICER1, ZNF292, ERO1A, ATXN1, SEC23IP,
PCF11, CXCL10, SULF1, RPAP3, PCMT1, GUCY1B1, ZBTB1, CAPN7, ACKR2, SMC3, C1RL, SYT11, PGRMC1, ADAM12, ATP7A, UIMC1, TMEM135, MRE11, BPTF, STRN3, DNM3, EXD2, CACNB4, RARS1, MTR,
SYCP1, SLC1A3, DNAJC16, CCL22, EYA3, WASHC5, MXRA5, AASDHPPT, ZFYVE26, TTC33, DNAAF11, PSG4, FBN1, CPD, KIAA0586, PURA, XPC, HMMR, DCTN6, TCIM, ZNF195, KDM3B, DDX60, SLC34A2, GPX3,
BEX4, BCL9, STX17, TRIP11, CSNK1G3, MBIP, PCID2, GUCY1A1, NEK9, DCPH1, TBC1D2, TRPV2, NCK1, CTSC, CCR2, MSH3, SERPING1, PIBF1, COPZ2, UBA3, MRPL39, FAM114A2, MEIS1, TLK1, CDKL3,
LRBA, LOX, NFAT5, CEP162, CCDC6, CSTF3, PDHB, CACNG5, PLCB4, SAP30, KYAT3, ARHGAP12, RWDD3, SLC37A1, SCARA3, ITGBL1, ENTPD1, YEATS2, TOGARAM1, TOP2A, ANKRD26, TMEM267, JCAD, ASF1A, FOXC1,
DNAH7, SERTAD3, PRRC1, HERC3, SIK2, DRD1, MRPS28, VGLL3, TMOD1, FBRS, CDK7, ABITRAM, TCEAL9, HDAC3, PIK3R1, KLHL3, ITGAV, PLA2G4C, GPR6, PAXIP1, LAMTOR3, HTR2B, RPS18, EPS15, BBOF1,
VBP1, LTA, MLLT10, RFTN1, APAF1, UBL3, ZNF334, MOSPD2, EIF4G3, CMAHP, TNFRSF8, RNF139, NPY6RP, CCN3, ERC1, FCHSD2, CEP41, PAM, PSD3, PRPSAP2, COL1A1, STXBP6, RGS1, UPK1B, TRIM5,
FKTN, CD80, CD69, OXCT1, BATF3, RPL32, MED17, HLTF, IFI44, RB1, SH3PXD2A, MINDY2, LRRN3, TMEM231, DOCK2, FAM13B, NCOA6, PTGIS, SIPA1L1, PSMA3, MAPK9, ANKRA2, UPF3A, DNAJC12, UPF3B,
ACOT13, BICC1, APOL1, POFUT1, ZMYND11, RBM7, CRYZL1, MTFR1, KCNC3, ZNF423, SENP6, ENDOD1, CD53, SNAP25, ACADM, SFTPA2, PTPN3, SLC7A6, PTPN13, FMR1, STAU2, GAS1, EMC2, LYPLA1, ALG13,
CCN4, CCR5, SLIRP, KLHL29
